Wt Nocturnin Knockout A549 GSE123477 1
Homo sapiens, Enrichr library RNAseq Automatic GEO Signatures Human

Study: GSE123477
Set type: genes differentially expressed between conditions of a GEO RNA-seq study

Up-regulated or higher (250):
ABC7-42404400C24.1 AC008522.1 AC009060.2 ACCSL ADGRE5 AFTPH AL109923.1 ALPK1 AMIGO3 AMOTL1 AMOTL2 ANKRD1 ANTXR2 ANXA5 APH1B APOL6 AQP3 ARHGAP24 ARHGAP26 ARHGEF28 ASPNAT ATG9A AXL B4GALNT1 BCAR3
BCL2L1 BCL9L BIRC3 C10orf90 CA13 CACNA2D1 CALB2 CASP4 CAST CAV2 CCN2 CCNJL CDKN1A CEMIP2 CFAP263 CLDN1 CNNM1 CTD-2550O8.5 CTD-3074O7.11 CTSL CTSO CXCL8 CYB5R1 CYP1B1 DADB-127H9.10
DAMA-236L13.20 DBNDD2 DDX59 DLC1 DMTN DOCK4 DPH2 DUSP4 DUSP5 DUSP6 DYNC1I2P1 EDN1 EEF1A1P16 EFNA5 EFNB1 EGFR EHD1 EIF4EBP3 ELL2 ELMO1 ENC1 ENO2 EPHA2 EREG EZR
F11R F2RL1 F2RL2 FAM107B FAT4 FHL1 FLNA FTH1P12 GDF15 GLCE GLMP GLTP GNRHR GPLD1 GPR107 GPRC5A GSK3B HEG1 HIP1 HIPK2 HMGA2 HMGB1P1 HPGD IER3 IER5
IGF2BP1 IGFBP4 IL1RAP IL6R INHBB IRS1 ITGA2 ITGA3 ITGA5 ITGB5 ITPR3 KCNN2 KCTD21 KIF21B KITLG KMO KRT7 LACC1 LASP1 LETM2 LGALS1 LIFR LPAR1 LRP10 LRP12
LRRN2 MALL MAN2B1 MAP3K14 MCFD2 MCTP1 MGAT1 MIDN MORC4 MYD88 MYO16 MYO5A MYO5B MYO5C NAMPTP1 NAV3 NBPF6 NCEH1 NDRG1 NFKB2 NFKBIA NFKBIE NIPAL3 NR1H2 NUTM2B
OPN3 PAPPA PAX7 PCDHAC2 PCNX2 PEDS1-UBE2V1 PHLDA2 PLAU PLB1 PLCD3 PLK2 PLP2 PLPPR2 PLXNA2 PNMA2 POLR3D PPL PRKCD PRKCE PTPN14 PXDC1 RAB27B RASSF3 RC3H2 RCE1
RFPL3S RGP1 ROR1 RP1-309K20.6 RP11-10K17.3 RP11-110I1.5 RP11-152F13.13 RP11-24B13.2 RP11-38C17.1 RP11-438J1.1 RP11-697E2.7 RP11-977G19.10 RPL12P28 RPTOR RUNX1 RUSC2 S100P SAMD5 SDC4 SELENBP1 SERINC2 SERPINB8 SERPINB9 SERPINE1 SH3BGRL3
SH3TC2 SLC16A4 SLC16A7 SLC22A23 SLC30A7 SLC37A1 SLC7A11 SLC9A8 SLCO2B1 SMOC1 SORL1 SPDYE2B SPIRE1 SPRY4 SPRYD3 SQOR SQSTM1 SSH1 SYNPO TAP1 TC2N TFPI2 THSD4 TLE1 TLE2
TMEM205 TNFAIP1 TNFAIP2 TNFRSF10A TNFRSF10B TNFRSF9 TNIP1 TNS4 TOR4A TOX3 TRAF2 TRAF3 TRIML2 TRNP1 TSPAN13 TXLNA TYMP U2AF1 UNC13A VAMP8 WBP2 XBP1 ZDHHC9 ZNF549 ZSWIM4

Down-regulated or lower (250):
ABCB5, ABRACL, AC004057.1, ADAMTS6, AGAP10P, AHSA2P, AK4, AL772307.1, ANKRD30A, ANXA10, ANXA4, ARHGAP44, ARHGEF3, ARRDC3, ART3, ATP6V1G2, BAAT, BCL2L11, BCO1, BDH2, BLOC1S5-TXNDC5, C11orf86, C12orf75, C1orf21, C8orf44-SGK3,
CA6, CACNA1G, CAMK4, CCDC80, CD24, CDH11, CDH19, CDK14, CEMP1, CENPH, CEP83, CH17-260O16.1, CNN3, CNTN1, COL1A1, COL6A1, COXFA4, CRACD, CRISPLD1, CROCCP2, CRYBG2, CSAD, CTHRC1, CXXC4, CXXC5,
DACT2, DCDC1, DIRAS2, DNAH12, DNAJC22, DPYSL5, DUX4, DYNLT1, EGFL8, ENOSF1, ETS2, EVPL, EYA2, EZH2, F5, FADS2, FAM156A, FAM161A, FDX1, FGFR4, FGL1, FSTL1, FUS, GAB1, GABBR1,
GALNT12, GAPDHS, GET4, GLS, GLUD2, GNG2, GNG4, GOLGA6L10, GOLGA6L9, GOLGA8B, GOLGA8T, GPC4, GPR15, GRID1, H3P16, HAS2, HBE1, HEXIM2, HLA-DQB2, HMGN3, HNF4A, HNRNPH1, HSPE1, HYAL1, IDI1,
IGFN1, IL20RB, INSL4, IQGAP2, ISLR2, ITGA2B, KCNK1, KCNQ5, KHDC4, KIF7, KLHDC2, KLHL13, KLHL17, KLHL6, KLK11, KREMEN2, KRT87P, L3HYPDH, LACTB2, LENG8, LHX1, LINGO1, LPAR6, LRRD1, LTBP1,
LTBP3, LUM, LYAR, MACROH2A2, MAP3K1, METTL15P1, MGAT4A, MGAT4C, MITF, MMAB, MOB3B, MPP1, MTND4P30, MTRNR2L6, MTSS1, MYOM3, NASP, NDUFA7, NDUFB1, NDUFB6, NINL, NIPSNAP1, NTRK3, OLFML2B, PALLD,
PALM2AKAP2, PALMD, PCDHB16, PCED1A, PCLAF, PDE4B, PDGFRA, PECR, PLSCR1, PLXNB1, PMEPA1, PPA1, PPEF1, PPM1E, PPP2R3A, PRDX3, PRELID3A, PRH1-PRR4, PRICKLE2, PRKG1, PRODH2, PXDNL, RBM20, RERG, RIDA,
RING1, RIPK2, RNF208, ROS1, RP11-188C12.2, RP11-35N6.6, RP11-397G17.1, RP11-405L18.4, RP11-545J16.1, RP11-64C12.3, RP11-834C11.12, RP11-903H12.5, RP11-958N24.1, RP3-382I10.7, RPL17, RPL34, RPL35A, RPL6, RPL9P7, RPLP1, RPS29, RPS3A, RPS9, RTKN2, SAP18,
SAXO4, SBK2, SCARA5, SCD, SCML1, SCN7A, SEMA3B, SEMA3E, SFXN2, SLC17A3, SLC2A12, SLC9A2, SLCO5A1, SNURF, SP8, SPDL1, SRP54-AS1, STIMATE-MUSTN1, SUSD5, SYTL5, TBPL1, TCIM, TDO2, TGFBI, TGFBR1,
THOC3, TMCC1, TMEM145, TMEM229B, TMEM253, TMPRSS5, TPM2, TRAPPC5, UACA, UGT1A1, UGT1A9, UGT2A3, UNC5CL, UPK1B, VAV3, VWDE, WIPF1, XK, ZBTB32, ZNF235, ZNF608, ZNF649, ZNF704, ZNF92, ZSCAN32
